CPC004 HT29 6H-penicillin g potassium-10.0
Homo sapiens, Enrichr library LINCS L1000 Chem Pert

Set type: genes differentially expressed after treatment with a drug or compound
Resource: https://clue.io/

Up-regulated or higher (42):
- ABAT (4-aminobutyrate aminotransferase)
- ABCA1 (ATP binding cassette subfamily A member 1)
- ACBD3 (acyl-CoA binding domain containing 3)
- ADRA1A (adrenoceptor alpha 1A)
- AKR1C3 (aldo-keto reductase family 1 member C3)
- ALDH9A1 (aldehyde dehydrogenase 9 family member A1)
- AMPH (amphiphysin)
- ARHGDIA (Rho GDP dissociation inhibitor alpha)
- ARSD (arylsulfatase D)
- CACYBP (calcyclin binding protein)
- CAMLG (calcium modulating ligand)
- CAPZA2 (capping actin protein of muscle Z-line subunit alpha 2)
- CD59 (CD59 molecule (CD59 blood group))
- CDK1 (cyclin dependent kinase 1)
- COG7 (component of oligomeric golgi complex 7)
- DCTN1 (dynactin subunit 1)
- GBE1 (1,4-alpha-glucan branching enzyme 1)
- GPER1 (G protein-coupled estrogen receptor 1)
- HSPA13 (heat shock protein family A (Hsp70) member 13)
- KRT84 (keratin 84)
- LHCGR (luteinizing hormone/choriogonadotropin receptor)
- LMO4 (LIM domain only 4)
- NFIB (nuclear factor I B)
- OGFOD3 (2-oxoglutarate and iron dependent oxygenase domain containing 3)
- OGT (O-linked N-acetylglucosamine (GlcNAc) transferase)
- PLSCR4 (phospholipid scramblase 4)
- PLXDC1 (plexin domain containing 1)
- PLXNA1 (plexin A1)
- PODXL (podocalyxin like)
- PTMA (prothymosin alpha)
- RBMX (RNA binding motif protein X-linked)
- RFPL2 (ret finger protein like 2)
- RIMS2 (regulating synaptic membrane exocytosis 2)
- SEC22B (SEC22 homolog B, vesicle trafficking protein)
- SLC22A1 (solute carrier family 22 member 1)
- SLC29A1 (solute carrier family 29 member 1 (Augustine blood group))
- SLC3A2 (solute carrier family 3 member 2)
- SOD2 (superoxide dismutase 2)
- TAFAZZIN (tafazzin, phospholipid-lysophospholipid transacylase)
- TFEB (transcription factor EB)
- WASF3 (WASP family member 3)
- ZNF329 (zinc finger protein 329)

Down-regulated or lower (19):
ATAD2, RPP38, ATXN1, ERG28, TANC2, ZNF862, GGCX, SHB, CALHM2, RENBP, ADAMTS7, DNAJC9, BBIP1, VIPAS39, TNIP1, NIBAN1, DDX19A, ATP6V1E1, IGFBP2
